Organism: Homo sapiens
Source: Harmonizome dataset LINCS L1000 CMAP Chemical Perturbation Consensus Signatures
Set type: small molecule perturbation
Association: gene-small molecule associations by differential expression of gene following small molecule perturbation
Measurement: gene expression by L1000 assay

Increased expression (182):
COPZ2, MRE11, NPY6RP, CTSC, DLX6, IFT22, JPT2, DOCK1, PDCD6, PODNL1, ALDH18A1, MRTFB, TPBG, ATP5PO, CCL22, FHOD1, COL1A1, STRA6, SCARA3, SLC5A5, RORC, C1RL, MXRA5, PRDM13, NEK9,
SLCO2B1, SLC35G2, ZNF334, FOXC1, MBTPS2, LOX, MAGEA10, LRBA, MYCBP, ADAMTSL4, TRAF1, MR1, TMEM231, ENTPD1, CDR1, SERTAD3, PDZK1, SLC7A6, FOXD1, TMEM208, TWIST1, MAGEA3, OR5I1, TP53I3, DCHS2,
FLVCR2, PDK3, ODAD2, IKZF2, PFKFB4, SAP30, FAT1, STAM2, SLC34A2, TDRD12, ANKFY1, EYA1, PTGIR, LGI2, ADAM12, BICC1, ACOT13, CCR5, GPR171, COQ9, GPHN, RARRES1, LIMA1, TMEM248, ARL3,
CDK2, OARD1, IL9R, BATF, RFX3, MCCC2, MITF, PEX12, CCT6A, MXRA8, CYBRD1, ADIPOQ, MED12, HAUS4, VSIG4, ZHX3, CEACAM4, TMEM143, CA8, DNAAF11, CFAP69, ITGA10, XPC, F13A1, PSMD7,
NIF3L1, PON2, BET1, HLA-DMA, CPEB1, ASH1L, CFAP74, MAGEA12, TAS2R14, LAGE3, KIR2DL4, TEX13B, SEM1, PIK3R3, CFH, PEF1, FEZ2, DCPH1, TLK1, LARP7, TRIM14, HLA-DRB6, RAN, FKBP4, MKS1,
ZNF226, BDH2, RBMS2, FAM66D, ZNF221, PLA2G4A, CSN2, UPF3B, RNF39, ANGPTL2, RPL32, MKRN3, CD1A, PCMT1, DONSON, MFAP4, NXF2, XRCC2, AP2B1, PLCB2, TNFRSF8, CALU, UBQLN2, IKBKB, NPTX1,
H2AC13, PRKD3, KDM8, ATP8B2, PIK3C2B, ATXN2, FGF1, ROR2, GDF5, LRCH3, NIPAL2, EEA1, ZNF652, ADAT1, CD80, THBS3, TARBP2, TOMM34, LYRM2, TPGS2, PTPN13, GGT5, DDX19A, ERICH1, LRP1,
ANKRD17, FBN1, DAB2, FHIP2B, RPA3, CEP41, SNF8

Decreased expression (206):
RPIA, ECHDC2, CYRIA, ASB6, OTOR, MYH8, LTK, ESM1, S100A6, FCN1, RBM38, NLRP3, PCYT2, LILRA2, TIMM44, SERPINB2, XRCC6, KLK10, MAST1, ATP8A2, DIAPH2, CDH15, HAND2, LGALS2, SLC1A5,
PPP1CC, CYP7A1, ZNF787, CDKN2D, CALY, AHSP, MTERF3, BBC3, ARF1, S100A12, MAP2K2, PCYT1B, NDUFV1, RNASET2, SORL1, NTRK1, SLC17A6, ABCB9, NID1, TUBA1C, BIK, MAP2K3, TMEM35A, MARCHF8, BCL11A,
TLK2, TXK, ELAVL4, IGFALS, TMEM121, AP2S1, EEF1A1, AOAH, RNF10, DHX34, EIF2AK3, CDH4, IL1RN, ZSCAN31, CCNA1, EPB42, GSC2, SERPINB1, CDC34, PAK3, SEC14L4, XK, VPREB1, SLC4A1, MYOG,
CHODL, CD1D, VPS8, PRF1, ASAP2, SCARB1, MYH3, ANKRD1, CHAF1A, PEG3, RNF123, ROBO4, CFL1, DFFB, NCF1C, ALAS2, PI3, SIRT2, FEZ1, HBD, OR1A2, FOLR3, LAMP5, DSC2, NDRG4,
AMPD1, UBE2S, EHD4, ZBTB7A, RPA4, FXR2, TSBP1, ATP11B, KLRF1, EEF2, KCNS3, AVP, MYL11, ECSIT, KLK11, ACTA1, EPHX2, ACO2, LHCGR, TCF15, BST1, PIN1, TSPAN4, SLC12A9, FST,
GCDH, DYSF, STX11, NMRK2, CHST8, DHRS3, CCL23, A1CF, ADAP1, LGALS4, PHLDA2, CCND1, DOK3, RTN3, CAMTA1, GLI3, RNF130, H1-10, GADD45A, TLR8, CORO1B, ATP1A3, PRSS8, SLC38A12, NR1H2,
FOXJ3, TMEM115, APOBEC3A, TMEM184B, IGSF1, RGN, HLA-A, SYT5, ASRGL1, GNLY, RAPGEF4, FGR, GRN, RPRM, FAU, IRF1, TMEM59L, GMPR, TUBA1B, P2RY2, CST3, GTPBP4, GMEB1, TIMM22, SCAMP5,
FZR1, EHBP1L1, CHST7, YOD1, STK38L, PLD3, TOLLIP, NOC2L, MEST, IFNW1, SH3YL1, CD320, ITGB1BP2, GPATCH2, CLDN6, ZFP36, HIVEP1, NAPA, BMP8B, DPYSL4, IL1RAPL1, ATG101, B3GAT3, CD7, HSPB8,
FXYD7, GDAP1L1, NAA16, BRAP, MIA2, PGAP2

Set: BRD-K11117868
